Organism: Homo sapiens
Source: Enrichr library LINCS L1000 Chem Pert
Set type: genes differentially expressed after treatment with a drug or compound
Resource: https://clue.io/

Up-regulated or higher (82):
RGS1 TXNIP SLC7A1 SERPINA3 SCPEP1 GULP1 PDCD4 HLA-DQA1 SGK1 ALDH1A1 MTUS1 BCL6 BEX1 ADGRG1 PLP1 NEFL HERPUD1 PRUNE2 PTN AKR1C2 CRYAB FGFR3 ARL6IP5 ABHD4 TCN1
SLC4A4 CPE SH3BGRL NUPR1 CDKN2C NEBL GPRC5B CXCL12 NIBAN1 CFB SMARCA2 CHAC1 CRYBG1 HSPA2 PRODH RGS2 SESN1 PHGDH TSC22D3 RARRES1 CBS KCNJ16 NCOA2 A2M RNF13
PNRC1 MXI1 RRAGD CCNG1 IGFBP5 PLA2G2A MGP NFIL3 FOXN3 VAV3 PSAT1 ASNS PLPP1 TMT1A CBLB CDKN1B PLAAT4 DUSP1 PTGDS PLSCR4 LMO4 GPM6B HOXA5 AKR1C3 SLC26A2
AUH PDE4B TLE1 C1S TLE4 PIK3R1 NEAT1

Down-regulated or lower (70):
- NT5E (5'-nucleotidase ecto)
- RPIA (ribose 5-phosphate isomerase A)
- CDC42 (cell division cycle 42)
- DUSP4 (dual specificity phosphatase 4)
- TNFRSF12A (TNF receptor superfamily member 12A)
- TIPARP (TCDD inducible poly(ADP-ribose) polymerase)
- SERPINE1 (serpin family E member 1)
- EGR1 (early growth response 1)
- IER2 (immediate early response 2)
- DUSP7 (dual specificity phosphatase 7)
- KLF10 (KLF transcription factor 10)
- DUSP6 (dual specificity phosphatase 6)
- GPRC5A (G protein-coupled receptor class C group 5 member A)
- ZBED2 (zinc finger BED-type containing 2)
- CCN1 (cellular communication network factor 1)
- FOSL1 (FOS like 1, AP-1 transcription factor subunit)
- ITGBL1 (integrin subunit beta like 1)
- SPRY4 (sprouty RTK signaling antagonist 4)
- G0S2 (G0/G1 switch 2)
- CXCL8 (C-X-C motif chemokine ligand 8)
- LAMC2 (laminin subunit gamma 2)
- SDC4 (syndecan 4)
- FST (follistatin)
- EPHA2 (EPH receptor A2)
- SPINT2 (serine peptidase inhibitor, Kunitz type 2)
- SLC20A1 (solute carrier family 20 member 1)
- DPYSL2 (dihydropyrimidinase like 2)
- EREG (epiregulin)
- PLEK2 (pleckstrin 2)
- EGR3 (early growth response 3)
- PLAUR (plasminogen activator, urokinase receptor)
- MYC (MYC proto-oncogene, bHLH transcription factor)
- SERPINB2 (serpin family B member 2)
- PHLDA2 (pleckstrin homology like domain family A member 2)
- ODC1 (ornithine decarboxylase 1)
- CCN2 (cellular communication network factor 2)
- ADRB2 (adrenoceptor beta 2)
- TICAM1 (TIR domain containing adaptor molecule 1)
- TPD52L2 (TPD52 like 2)
- PHLDA1 (pleckstrin homology like domain family A member 1)
- ADM (adrenomedullin)
- THBS1 (thrombospondin 1)
- F2RL1 (F2R like trypsin receptor 1)
- PRR7 (proline rich 7, synaptic)
- ARL4C (ARF like GTPase 4C)
- DUSP5 (dual specificity phosphatase 5)
- F12 (coagulation factor XII)
- CDCA4 (cell division cycle associated 4)
- MLLT11 (MLLT11 transcription factor 7 cofactor)
- MAFF (MAF bZIP transcription factor F)
- SOX9 (SRY-box transcription factor 9)
- CCND1 (cyclin D1)
- S100A7 (S100 calcium binding protein A7)
- FHL2 (four and a half LIM domains 2)
- ARHGEF2 (Rho/Rac guanine nucleotide exchange factor 2)
- BCL10 (BCL10 immune signaling adaptor)
- COTL1 (coactosin like F-actin binding protein 1)
- EGR2 (early growth response 2)
- LIF (LIF interleukin 6 family cytokine)
- EMP1 (epithelial membrane protein 1)
- GADD45A (growth arrest and DNA damage inducible alpha)
- HBEGF (heparin binding EGF like growth factor)
- IL1B (interleukin 1 beta)
- TM4SF1 (transmembrane 4 L six family member 1)
- EHD4 (EH domain containing 4)
- KLF6 (KLF transcription factor 6)
- LDLR (low density lipoprotein receptor)
- SLC16A3 (solute carrier family 16 member 3)
- IER3 (immediate early response 3)
- AREG (amphiregulin)

Gene set: LJP006 MCF10A 3H-dasatinib-10
